Organism: Homo sapiens
Source: Enrichr library LINCS L1000 Chem Pert
Set type: genes differentially expressed after treatment with a drug or compound
Resource: https://clue.io/

Up-regulated or higher (59):
- CASQ2 (calsequestrin 2)
- EDA (ectodysplasin A)
- GABPB1 (GA binding protein transcription factor subunit beta 1)
- CDC14B (cell division cycle 14B)
- NAXD (NAD(P)HX dehydratase)
- RRP1B (ribosomal RNA processing 1B)
- CCL17 (C-C motif chemokine ligand 17)
- RELB (RELB proto-oncogene, NF-kB subunit)
- CLPX (caseinolytic mitochondrial matrix peptidase chaperone subunit X)
- GMNN (geminin DNA replication inhibitor)
- SPP1 (secreted phosphoprotein 1)
- ICAM2 (intercellular adhesion molecule 2)
- CAPN10 (calpain 10)
- NPEPL1 (aminopeptidase like 1)
- HLA-DRA (major histocompatibility complex, class II, DR alpha)
- ODR4 (odr-4 GPCR localization factor homolog)
- PWP1 (PWP1 homolog, endonuclein)
- AFF1 (ALF transcription elongation factor 1)
- HUS1 (HUS1 checkpoint clamp component)
- ABL1 (ABL proto-oncogene 1, non-receptor tyrosine kinase)
- CDH3 (cadherin 3)
- VIPAS39 (VPS33B interacting protein, apical-basolateral polarity regulator, spe-39 homolog)
- MSX1 (msh homeobox 1)
- CIZ1 (CDKN1A interacting zinc finger protein 1)
- HUNK (hormonally up-regulated Neu-associated kinase)
- ARHGAP11A (Rho GTPase activating protein 11A)
- GCLC (glutamate-cysteine ligase catalytic subunit)
- EP400 (E1A binding protein p400)
- AKR1A1 (aldo-keto reductase family 1 member A1)
- ITPR1 (inositol 1,4,5-trisphosphate receptor type 1)
- EI24 (EI24 autophagy associated transmembrane protein)
- MPP3 (MAGUK p55 scaffold protein 3)
- NOTCH1 (notch receptor 1)
- RREB1 (ras responsive element binding protein 1)
- COPS7B (COP9 signalosome subunit 7B)
- JMJD7 (jumonji domain containing 7)
- NOLC1 (nucleolar and coiled-body phosphoprotein 1)
- APMAP (adipocyte plasma membrane associated protein)
- CFAP68 (cilia and flagella associated protein 68)
- CFAP45 (cilia and flagella associated protein 45)
- ENPP1 (ectonucleotide pyrophosphatase/phosphodiesterase 1)
- CHRDL1 (chordin like 1)
- CTSL (cathepsin L)
- ABCE1 (ATP binding cassette subfamily E member 1)
- ARHGAP28 (Rho GTPase activating protein 28)
- TAPBPL (TAP binding protein like)
- CCND2 (cyclin D2)
- DLGAP4 (DLG associated protein 4)
- AKIRIN2-AS1
- XK (X-linked Kx blood group antigen, Kell and VPS13A binding protein)
- TBC1D1 (TBC1 domain family member 1)
- CA12 (carbonic anhydrase 12)
- IFT122 (intraflagellar transport 122)
- LAMA2 (laminin subunit alpha 2)
- CLTA (clathrin light chain A)
- OR10J1 (olfactory receptor family 10 subfamily J member 1)
- CBFA2T2 (CBFA2/RUNX1 partner transcriptional co-repressor 2)
- GNAI3 (G protein subunit alpha i3)
- CLCN7 (Cl-/H+ antiporter 7)

Down-regulated or lower (15):
- BCKDK (branched chain keto acid dehydrogenase kinase)
- TIMM9 (translocase of inner mitochondrial membrane 9)
- BCL7A (BAF chromatin remodeling complex subunit BCL7A)
- ARHGAP15 (Rho GTPase activating protein 15)
- BPESC1 (blepharophimosis, epicanthus inversus and ptosis candidate 1)
- CHI3L1 (chitinase 3 like 1)
- TCERG1 (transcription elongation regulator 1)
- DCUN1D4 (defective in cullin neddylation 1 domain containing 4)
- LOC644450
- GDI2 (GDP dissociation inhibitor 2)
- DYNLL1 (dynein light chain LC8-type 1)
- GPATCH8 (G-patch domain containing 8)
- IFNA2 (interferon alpha 2)
- CEBPE (CCAAT enhancer binding protein epsilon)
- CUL9 (cullin 9)

Set: CPC004 PC3 24H-fluspirilen-10.0
